Organism: Homo sapiens
Source: Enrichr library LINCS L1000 Chem Pert
Set type: genes differentially expressed after treatment with a drug or compound
Resource: https://clue.io/

Up-regulated or higher (20):
- ADH1B (alcohol dehydrogenase 1B (class I), beta polypeptide)
- AKR1B10 (aldo-keto reductase family 1 member B10)
- CADM1 (cell adhesion molecule 1)
- CCDC92 (coiled-coil domain containing 92)
- CD36 (CD36 molecule (CD36 blood group))
- CDKN1B (cyclin dependent kinase inhibitor 1B)
- CFD (complement factor D)
- CLU (clusterin)
- CPD (carboxypeptidase D)
- CXCL14 (C-X-C motif chemokine ligand 14)
- DDX3Y (DEAD-box helicase 3 Y-linked)
- ENPP2 (ectonucleotide pyrophosphatase/phosphodiesterase 2)
- F13A1 (coagulation factor XIII A chain)
- PTN (pleiotrophin)
- RBP4 (retinol binding protein 4)
- RPS4Y1 (ribosomal protein S4 Y-linked 1)
- TCN1 (transcobalamin 1)
- TGFBR3 (transforming growth factor beta receptor 3)
- TMT1A (thiol methyltransferase 1A)
- VAV3 (vav guanine nucleotide exchange factor 3)

Down-regulated or lower (9):
- CD200 (CD200 molecule)
- HMOX1 (heme oxygenase 1)
- TM4SF1 (transmembrane 4 L six family member 1)
- E2F2 (E2F transcription factor 2)
- S100A7 (S100 calcium binding protein A7)
- RAB20 (RAB20, member RAS oncogene family)
- XIST (X inactive specific transcript)
- FOSL1 (FOS like 1, AP-1 transcription factor subunit)
- LIMCH1 (LIM and calponin homology domains 1)

Gene set: LJP005 BT20 3H-NU-7441-10
